Organism: Homo sapiens
Source: Enrichr library LINCS L1000 Chem Pert
Set type: genes differentially expressed after treatment with a drug or compound
Resource: https://clue.io/

Up-regulated or higher (19):
- ABHD4 (abhydrolase domain containing 4, N-acyl phospholipase B)
- AVPI1 (arginine vasopressin induced 1)
- CXCL13 (C-X-C motif chemokine ligand 13)
- EPS8 (EGFR pathway substrate 8, signaling adaptor)
- FOSL1 (FOS like 1, AP-1 transcription factor subunit)
- GDF15 (growth differentiation factor 15)
- GET1 (guided entry of tail-anchored proteins factor 1)
- HLA-DQA1 (major histocompatibility complex, class II, DQ alpha 1)
- KLK2 (kallikrein related peptidase 2)
- KLK3 (kallikrein related peptidase 3)
- KYNU (kynureninase)
- MAN2B1 (mannosidase alpha class 2B member 1)
- NKX3-1 (NK3 homeobox 1)
- SERINC5 (serine incorporator 5)
- SORD (sorbitol dehydrogenase)
- TARP (TCR gamma alternate reading frame protein)
- TENT5A (terminal nucleotidyltransferase 5A)
- TGFBI (transforming growth factor beta induced)
- TSPAN8 (tetraspanin 8)

Down-regulated or lower (30):
GRIA2, IFI27, CD59, DMTF1, GPX3, PAM, CITED2, COMMD8, TNS3, TPBG, CADM1, POSTN, LMO4, NUAK1, MT1X, STXBP2, ARHGAP29, IL1R1, FGFR3, NFIB, MT1F, HMGN3, FHL1, CMAHP, VTCN1,
KRT19, E2F2, NIT1, RGCC, PLAAT4

Gene set: LJP005 BT20 24H-withaferin-a-0.37
